Gene set: GSE210476 9 V 7 RUTAECARPINE HUMAN
Species: Homo sapiens
Database: Enrichr library RummaGEO DrugPerturbations 2025
Study: GSE210476
Set type: genes differentially expressed after treatment with a drug or compound
Resource: https://rummageo.com/

Up-regulated or higher (100):
SLC7A8, CD300LB, ATP1B2, ACE, BTNL8, MCOLN1, ITGA11, PKM, GPR68, ARHGAP10, ARID2, PTPN6, ABCC3, MFSD6L, PPP1R14B, ANXA11, CNMD, CENPW, SLC25A25, SERPINE1, SLC38A1, PDE7A, STYXL1, SLC7A11, SLC39A7,
RDH13, TRAPPC14, SSMEM1, TSPOAP1, NIBAN2, DCAF7, TACSTD2, ALDOB, BTG2, BARX1, LRPAP1, NRF1, PPP6R1, SEC13, TDRD6, CYTH4, DRGX, BAIAP2, CMTM2, ACP5, SYVN1, TSPYL2, FAM184B, IL38, SHQ1,
SFPQ, PREB, ZZEF1, MACROH2A1, S1PR2, SLC5A1, DPYSL3, CHKA, ELOF1, OLFM2, DOT1L, PCOLCE2, RHBDD2, LOXL4, TRERF1, NDUFV3, SRXN1, C1orf52, IGSF9, KRT73, CD226, SIPA1L2, CYP1B1, CLN8, NAT9,
RREB1, XYLT1, KLK2, FABP5, AIFM2, SEC24C, KRT1, ABCB1, FAM20C, TOX2, SRP68, ZNF143, MYO9B, ISYNA1, TMEM214, SEC61G, ESAM, PLCG2, GMPPA, UFSP1, SEC61B, TGFA, PIP5K1C, PET100, ANXA5

Down-regulated or lower (64):
ABRA ACSL1 AGBL2 ALDH1A1 ATP13A4 B3GNT7 B4GALT5 BCAS4 BDH2 C19orf38 C1QTNF5 C9orf57 CCNG1 CD48 CDK18 CDK2AP1 CFAP61 CPLANE1 CRYBG1 CYP4F8 DHCR7 DSPP ERICH5 FADS2 FAM8A1
FASN FKBP9 FMN1 GOLGA6L10 HAAO HACD4 HELLS IRF6 KCNJ10 LIPH LRRC43 LY75-CD302 MCTP1 MEIOSIN MESP2 MS4A7 NOL4L NPTXR NXPE3 PCDHGA10 PCDHGB7 PDCD1LG2 PEAK1 PGAP2 PGM1
PLS3 PPM1H PRKCE RAD51B RCN1 RUBCNL SCAPER SLC12A5 SLC7A7 SRGAP2B SUSD3 TM7SF2 ZNF507 ZNF792
